Organism: Homo sapiens
Source: ChEA3 benchmark signatures
Content: genes that go up after a single transcription factor is knocked out, knocked down or overexpressed (GEO study)

Genes (270):
TM9SF4, DCBLD2, MDM2, UGT2B10, SF3B3, SEC31A, ADGRG6, PAPOLA, RELN, UGDH, NAA50, PPIAL4A, GDF15, PABPC1, GPC3, PLAC8, VMP1, NHSL1, GARS1, HNRNPA1P6, RPL9, MAP4K4, CYP1A1, ACADSB, CSE1L,
USP34, SRSF6, ACACA, FST, IL13RA1, HNRNPK, EML4, CD46, MALAT1, HSP90B1, GPAM, HMGCS1, BIRC6, CHD1, RN7SL1, MYH9, HSPA9, GK, H4C3, CKAP5, EPS8, IGF2BP1, EPRS1, EIF1, TUG1,
IQGAP1, LPIN1, SPTBN1, PDIA4, UGGT1, MYH10, MKLN1, PCM1, S100A10, STAM, PRPF8, CP, RPL13AP5, APOB, AGFG1, CBX5, API5, TMT1A, ATP1B1, ACSL3, AFP, RIF1, SEC23A, RPS6KA3, ITGAV,
PRDX1, TXNRD1, NCR3LG1, ABCA1, SLC2A14, CANX, TRIP12, SUPT6H, TAB3, IPO7, ABCB1, HMGCR, SNORA71C, RNA28S5, ABCC2, KRT19, PTP4A1, FLNB, DNAJC10, TMEM50A, PHF3, MGST1, RALGAPB, CFL2, FN1,
TARS1, CLTC, DICER1, IL6ST, PROM1, BCLAF1, PPIA, TP53INP1, HSP90AB1, TMEM97, POLR2B, TSPAN7, USP7, IGF2R, TF, ILF3, PIEZO2, PDLIM5, SCGN, LYZ, LMAN1, IARS1, SMG1P7, STK4, MAT2A,
ATRN, PUM2, ALB, ACSL4, CNOT1, NCOA4, RGPD1, HECTD1, ALDH1A1, HS2ST1, CPD, LIPA, YME1L1, FZD4, ITGB1, A2M, SF3B1, AHNAK, PRKDC, ARFGEF2, POLR2A, CEMIP2, MOB1A, RN7SK, DPP4,
NCOA3, MED1, ANXA2P2, TMEM14B, TXN, ACLY, CSNK2A2, SLC2A3, PEG10, PTPN11, SORT1, MBTPS1, SERPINE2, SMARCA1, MPHOSPH10, LAPTM4A, RACK1, KLB, MTHFD2, MCL1, GFPT1, ADAM9, SMG1P2, NRAS, GLG1,
RGPD6, SNORD26, VCP, HPD, PSAT1, HELZ, ID2, ANKRD1, DCTN5, LDLR, DKK1, SNORD57, DDX3X, SLC7A11, DYNC1H1, RANBP2, TOP2A, CRYZ, C5, MCM8, SELENOP, ATP1A1, PLCG2, HYOU1, ERO1A,
UGT2A3, NOMO2, SLC7A5P2, G3BP1, ECPAS, SNRNP200, TMSB10, SERPINA6, PTP4A2, ROCK2, SERPINE1, ATP2B1, PDIA3P1, DSP, SLC40A1, SMG1P5, JAG1, IBTK, SEMA6A, CLCN6, KRT18, SAA4, RPL5, ITIH2, EHBP1,
SAT1, FDFT1, TJP2, NQO1, SLC38A1, EIF4EBP2, LRP1, CSNK1A1, DDX21, SLC38A2, MPLKIP, ATP2A2, PCYT2, ITGA2, ATP13A3, ENPP1, LRPPRC, ARCN1, EIF3A, SMG1P3, MAN1A1, ERMP1, TFRC, COPA, UBAP2,
SLC2A1, FAT1, AARS1, ZIM2, PLOD2, ZC3H11A, SPTAN1, SRRM2, SLC31A1, FAM169A, U2SURP, HDLBP, TMBIM6, NFE2L2, ARSB, KRT23, MIR622, TTR, RNA18S5, SOS1

Experiment: THRB HCC MUTANT BN HUMAN GSE29159 CREEDSID GENE 1696 UP
